Organism: Homo sapiens
Source: Harmonizome dataset NIBR DRUG-seq U2OS MoA Box Gene Expression Profiles
Set type: drug perturbation
Association: gene-drug perturbation associations by differential expression of gene following drug perturbation
Measurement: gene expression by RNA-seq

Increased expression (2):
BUD31 PPDPF

Set: AA-92-NW83_1uM
Dose=1uM, Lfa 878, LFA-1/ICAM-1 Interaction Inhibitors targeting ICAM1 (Novartis, 449170)
Link: https://pubchem.ncbi.nlm.nih.gov/compound/449170
